Organism: Homo sapiens
Source: Enrichr library LINCS L1000 Chem Pert
Set type: genes differentially expressed after treatment with a drug or compound
Resource: https://clue.io/

Up-regulated or higher (86):
- HUS1 (HUS1 checkpoint clamp component)
- DNAH3 (dynein axonemal heavy chain 3)
- AP2S1 (adaptor related protein complex 2 subunit sigma 1)
- ARHGAP28 (Rho GTPase activating protein 28)
- DSG2 (desmoglein 2)
- NR0B2 (nuclear receptor subfamily 0 group B member 2)
- AP3S2 (adaptor related protein complex 3 subunit sigma 2)
- BEX4 (brain expressed X-linked 4)
- ZNF329 (zinc finger protein 329)
- ADAM20 (ADAM metallopeptidase domain 20)
- AICDA (activation induced cytidine deaminase)
- CLPX (caseinolytic mitochondrial matrix peptidase chaperone subunit X)
- GORASP2 (golgi reassembly stacking protein 2)
- CRYGB (crystallin gamma B)
- DLGAP4 (DLG associated protein 4)
- ELOC (elongin C)
- CLCNKB (chloride voltage-gated channel Kb)
- CCT8 (chaperonin containing TCP1 subunit 8)
- TMED10 (transmembrane p24 trafficking protein 10)
- CASP6 (caspase 6)
- GHR (growth hormone receptor)
- NOTCH1 (notch receptor 1)
- EP400 (E1A binding protein p400)
- ANXA2P1 (annexin A2 pseudogene 1)
- BRD3OS (BRD3 opposite strand)
- GRIN1 (glutamate ionotropic receptor NMDA type subunit 1)
- AAK1 (AP2 associated kinase 1)
- CBFA2T2 (CBFA2/RUNX1 partner transcriptional co-repressor 2)
- PMAIP1 (phorbol-12-myristate-13-acetate-induced protein 1)
- CLTA (clathrin light chain A)
- DNAJC9 (DnaJ heat shock protein family (Hsp40) member C9)
- CACNA1D (calcium voltage-gated channel subunit alpha1 D)
- GMNN (geminin DNA replication inhibitor)
- ITGA2 (integrin subunit alpha 2)
- AMOT (angiomotin)
- CDC20 (cell division cycle 20)
- CRYGC (crystallin gamma C)
- CDK2 (cyclin dependent kinase 2)
- ABHD5 (abhydrolase domain containing 5, lysophosphatidic acid acyltransferase)
- BATF (basic leucine zipper ATF-like transcription factor)
- AMZ2 (archaelysin family metallopeptidase 2)
- MSH6 (mutS homolog 6)
- CLCN7 (Cl-/H+ antiporter 7)
- MAPRE3 (microtubule associated protein RP/EB family member 3)
- CREB1 (cAMP responsive element binding protein 1)
- CDK4 (cyclin dependent kinase 4)
- IGFBP1 (insulin like growth factor binding protein 1)
- CYP2E1 (cytochrome P450 family 2 subfamily E member 1)
- SIRT3 (sirtuin 3)
- XPNPEP2 (X-prolyl aminopeptidase 2)
- CHMP2B (charged multivesicular body protein 2B)
- KCNMA1 (potassium calcium-activated channel subfamily M alpha 1)
- BAG3 (BAG cochaperone 3)
- CR2 (complement C3d receptor 2)
- ALDH9A1 (aldehyde dehydrogenase 9 family member A1)
- DTL (denticleless E3 ubiquitin protein ligase adapter)
- ANXA2P2 (annexin A2 pseudogene 2)
- MEAK7 (MTOR associated protein MEAK7)
- CRISP3 (cysteine rich secretory protein 3)
- CCKAR (cholecystokinin A receptor)
- NOS3 (nitric oxide synthase 3)
- CACYBP (calcyclin binding protein)
- CIZ1 (CDKN1A interacting zinc finger protein 1)
- AUP1 (AUP1 lipid droplet regulating VLDL assembly factor)
- STK10 (serine/threonine kinase 10)
- CLN3 (CLN3 lysosomal/endosomal transmembrane protein, battenin)
- ANK1 (ankyrin 1)
- IDH2 (isocitrate dehydrogenase (NADP(+)) 2)
- ASPH (aspartate beta-hydroxylase)
- NR0B1 (nuclear receptor subfamily 0 group B member 1)
- TWF2 (twinfilin actin binding protein 2)
- DUSP6 (dual specificity phosphatase 6)
- BBIP1 (BBSome interacting protein 1)
- CA12 (carbonic anhydrase 12)
- DLGAP1 (DLG associated protein 1)
- NR3C1 (nuclear receptor subfamily 3 group C member 1)
- BCL6 (BCL6 transcription repressor)
- DMPK (DM1 protein kinase)
- CMAS (cytidine monophosphate N-acetylneuraminic acid synthetase)
- LARP1 (La ribonucleoprotein 1, translational regulator)
- ABL1 (ABL proto-oncogene 1, non-receptor tyrosine kinase)
- NAXD (NAD(P)HX dehydratase)
- ARHGAP12 (Rho GTPase activating protein 12)
- CRBN (cereblon)
- AMT (aminomethyltransferase)
- LIMCH1 (LIM and calponin homology domains 1)

Down-regulated or lower (42):
ABLIM1 ADAM3A ADCY2 ARFRP1 ATF4 BCL7A C1orf35 CHD8 CHL1 CYP51A1 DRAM1 GATA3 HCN2 IDS IL12A NOX1 PKLR PLXNA1 PPP1R13B RGS5 RPL18 SH3BP5 SIKE1 SLC14A2 SOX11
WNT7A WSB2 ZNF783 ZNF787 ZNF79 ZNF93 ZNHIT1 ZNHIT2 ZNHIT3 ZNHIT6 ZNRF4 ZPBP ZRSR2 ZSCAN12 ZSCAN16 ZYX ZZEF1

Gene list: CPC005 A549 24H-bibu 1361 dihydrochloride-10.0
